Organism: Homo sapiens
Source: Harmonizome dataset LINCS L1000 CMAP CRISPR Knockout Consensus Signatures
Set type: gene perturbation
Association: gene-gene associations by differential expression of gene A following perturbation of gene B
Measurement: gene expression by L1000 assay

Increased expression (250):
DNAJA3, TLR4, CLU, CST3, MGP, KRT7, AMIGO2, NUPR1, IGFBP2, KRT19, TFPI, AOX1, TSPAN8, SEL1L3, KRT18, ARHGAP29, CHIC2, EIF5A, PLAAT3, HOXC6, PHACTR2, FABP4, S100P, CFB, ADH1B,
DKK1, IFI27, PPP1R3C, TRIM22, IFI6, C7, HMGCS1, MS4A6A, NEAT1, ALDH1A1, TIMP1, PALLD, AGR2, CD302, SMPDL3A, ST6GALNAC5, LIPG, HSPB8, TGM2, HSD17B6, SNAP25, CCL19, CASP2, C1S, ALCAM,
FXYD3, HOPX, PLSCR4, BAZ2B, LIMCH1, IL18, ABAT, C1R, CSTA, PEG3, FILIP1L, AZGP1, NPY1R, LHFPL6, DNAJC12, SERPING1, KLF4, TMT1A, MSMB, ME1, MSLN, GNAS, IRS2, TPD52L1, CHGB,
NOTCH2, TSPAN13, TSC22D2, SLC38A1, ADAMTS1, HSPB1, PERP, PROM1, AHR, SYT1, TNFSF13, MAP7, MET, ASS1, STK39, SERPINB5, CEACAM5, FUCA1, SULT1A1, CXCL13, C2, STMN2, PTPRN2, PSCA, CFH,
CP, SERPINE2, C3, RHOBTB3, S100A11, FIS1, CEBPA, MNAT1, PHLDA2, PTGER4, RND3, SNAPC1, SLC31A2, HEBP2, TFF1, TGFA, FGF13, SLC12A2, THBS1, TNFSF10, GUSBP3, CITED2, TRIM16, ZMAT3, PSAP,
ABLIM1, SSPN, AGT, CD99, CMAHP, PLXNB2, NR2F2, MS4A4A, RAB8A, MFAP5, CORO1B, DHRS2, ACTB, CYP2E1, FADS3, NUAK1, HNMT, OSMR, DKK3, HMGCS2, FHL1, PTGIS, NOTCH2NLA, SAMD4A, MGLL,
SEPTIN6, PTGDS, PHYH, RAP1GAP2, ELF1, CAV2, CDKN1A, BST2, ZFPM2, DRAM1, PHKG2, UGT2B28, ADGRG6, LMO3, ZKSCAN1, DLK1, DSE, PAPSS2, PARP12, TBC1D9, DNAJB2, SHTN1, MSMO1, MVP, CTTN,
HSD17B2, ANXA2P2, RET, AXL, BAD, PLAAT4, CPVL, GPRC5A, GRAMD2B, MTMR11, ADCY9, CLDN1, GSTK1, L1CAM, DRC9, OSBPL10, TSPYL5, MAPK13, ASCL1, EIF2S3, SOCS1, CEACAM6, CDS1, ITPRID2, KRT8,
PRKCZ, STIP1, MAOA, AKAP12, BEX1, NFIB, NR2F1, TACSTD2, RAB29, HLA-B, FKBP1B, CFI, PLA2G2A, ZBED2, LMO2, HSD17B7, REEP1, RHOD, CSK, C1RL, ADI1, IKBKE, PCP4, CEMIP, UFM1,
BCL6, EHF, SEMA3C, QPRT, DUSP4, TFF3, HHEX, XAF1, MEIS1, PXDC1, PDGFC, RAMP1, MRPL18, MACROH2A1, ZNF185, RAB32, KANK1, ANXA3, SAMHD1, DUSP5, BTF3P11, SNAI2, CLDN4, ANXA10, ELOB

Decreased expression (250):
E2F2 SIRT3 RPS4Y1 CA12 CPA3 NFATC3 CALML3 CCL4 GPM6B ZNF586 AOC1 KRT14 PRG2 LAPTM4B GPER1 PLK1 ID1 PAK1 RCAN1 HMG20B CIT NVL LEFTY1 PRKCA SLC6A8
TBXA2R COL6A2 LRRC15 CYTIP PCOLCE2 PPP1R16B CX3CL1 ANGPTL2 IVNS1ABP CSGALNACT1 TAL1 ID3 COL6A1 NELL2 EIF1AY HEY1 CD74 ST6GAL1 LRRN3 PHACTR1 COCH CST7 MAP2K6 CLC PSMD10
MFAP2 THY1 KRT1 XPO7 SPP1 SPAG5 NTRK2 AMMECR1 CD48 CD69 CXCL5 ARPP19 PDZK1IP1 LTBP1 NDRG1 PRAME GRB7 PGGHG CDCA4 CD248 RAPGEF2 VEGFA XCL1 PAK6 CHP1
HSD11B2 CLNS1A BCL2A1 NOTCH3 PI3 MAST3 ARID5B CXCL8 PSIP1 VTCN1 NKG7 STEAP1 HAS2 GZMH S100A7 KRT5 ALOX5AP ANO3 SLC1A1 RPS5 MMP9 SNX7 SLC2A3 YBX3 NUDT4
STK10 MFSD12 CD8A NETO2 CLEC5A COL18A1 IGHMBP2 DLX5 RCBTB2 CXCL3 CDH1 DEGS1 RFC5 PPBP LORICRIN PGAP2 PMEL THBD GPR88 DNMT3B CPOX PIMREG COL5A3 JCHAIN GDI2
AP2B1 TNFAIP6 RESF1 TCEA1 GAL3ST1 KIF21B DSG1 BMP2 ANGPT2 SRGN BTG3 MMD AGPAT5 BOP1 LSM5 RNF144A KIF20A FBLN1 CEACAM8 TIMM22 PAPSS1 MXI1 DEFA4 KLF13 RETN
KPNA2 SLAMF7 S100B CLDN8 NLRP2 RLN1 PTPRZ1 NES UBE2E3 DDN CLEC2B FECH CAMK2N1 FSCN1 STAB1 CDKN1B CD177 GABRA5 GNG7 PCDHGA3 ADAMTS2 CA4 VBP1 CXCL14 SAMSN1
CTSG RUNX3 MIA HSP90B2P HMMR CNIH4 ILF2 ECI2 POU5F1P3 PLAT ZNF395 PLVAP GLO1 CHEK1 PCOLCE SLC4A1 HSPA13 FAR2 FOXG1 PF4 AMPD1 GDF3 RFNG CCL5 PRTN3
XPNPEP1 RPL10 UBE2C ACSM3 CREB3L2 COL1A2 MPP1 CHD7 PTPN22 TREM1 CCR7 PECR FHOD3 DDX3Y FBXO11 SYNE3 RGCC MAP4K4 ZFP36L2 KAT7 CHKB ABCC4 MATK REEP5 PAEP
TTC3 RCN2 FKBP11 EVI2A HGD RGS20 CRELD2 LSP1 UBR7 OLFML2B BPHL KIF18A ADD3 BIRC5 ZBED4 P2RY10 GFOD3P CELSR1 ACP6 ID4 ADH5 PIP4K2B CDSN KLF1 NSD2

Gene set: CCNE1
cyclin E1. The protein encoded by this gene belongs to the highly conserved cyclin family, whose members are characterized by a dramatic periodicity in protein abundance through the cell cycle. Cyclins function as regulators of CDK kinases. Different cyclins exhibit distinct expression and degradation patterns which contribute to the temporal coordination of each mitotic event. This cyclin forms a complex with and functions as a regulatory subunit of CDK2, whose activity is required for cell cycle G1/S transition. This protein accumulates at the G1-S phase boundary and is degraded as cells progress through S phase. Overexpression of this gene has been observed in many tumors, which results in chromosome instability, and thus may contribute to tumorigenesis. This protein was found to associate with, and be involved in, the phosphorylation of NPAT protein (nuclear protein mapped to the ATM locus), which participates in cell-cycle regulated histone gene expression and plays a critical role in promoting cell-cycle progression in the absence of pRB. Two alternatively spliced transcript variants of this gene, which encode distinct isoforms, have been described. Two additional splice variants were reported but detailed nucleotide sequence information is not yet available. [provided by RefSeq, Jul 2008] (NCBI Entrez Gene Database, 898)
Link: https://ncbi.nlm.nih.gov/gene/898
